Gene list: BRD-K78062244_STOCK1N-27488_HCC515_6.0_h_10.0_um
Species: Homo sapiens
Database: Harmonizome dataset LINCS L1000 CMAP Signatures of Differentially Expressed Genes for Small Molecules
Set type: small molecule perturbation
Association: gene-small molecule associations by differential expression of gene following small molecule perturbation
Measurement: gene expression by L1000 assay

Increased expression (79):
TNNT1, NFIL3, FOS, PPP1R15A, BAG3, EGR1, FTH1, INHBA, NKX3-1, MSX1, HMOX1, ARPP19, HSPH1, INSR, CHST15, SAT1, VEGFA, FOSB, CXCL2, MAGEA6, RTN1, KDM3A, HCAR3, FDFT1, DEPP1,
ENO2, HBB, TNFAIP3, H1-2, KLF4, NEAT1, MSLN, LST1, JUN, GPNMB, ISG20, MXI1, HERPUD1, HSPA8, HSPA6, SLC6A8, ATF3, MAGEA3, BMP2, CTSZ, COL9A2, SFRP4, KLF2, 1060P11.3, BNIP3L,
ADM, HSPA1A, SERPING1, CSRP1, RGS10, IFI27, NDRG1, RGCC, DNAJB1, SERINC5, FGL2, MFAP5, ACKR3, HSPD1, AQP3, CLIC2, DUSP1, KLHL24, SLC22A4, SLC7A11, EPHX1, CD163, DIPK1A, ZFP36, ABHD3,
DNASE1L1, TSC22D3, MLF1, GCLM

Decreased expression (56):
- ADH5 (alcohol dehydrogenase 5 (class III), chi polypeptide)
- ADO (2-aminoethanethiol dioxygenase)
- AGR2 (anterior gradient 2, protein disulphide isomerase family member)
- ANP32A (acidic nuclear phosphoprotein 32 family member A)
- ARHGDIB (Rho GDP dissociation inhibitor beta)
- ARMCX2 (armadillo repeat containing X-linked 2)
- BZW2 (basic leucine zipper and W2 domains 2)
- CADPS2 (calcium dependent secretion activator 2)
- CD59 (CD59 molecule (CD59 blood group))
- CFI (complement factor I)
- CPD (carboxypeptidase D)
- CRYBG1 (crystallin beta-gamma domain containing 1)
- CTSC (cathepsin C)
- FABP4 (fatty acid binding protein 4)
- FABP7 (fatty acid binding protein 7)
- G0S2 (G0/G1 switch 2)
- GGCT (gamma-glutamylcyclotransferase)
- GSTA4 (glutathione S-transferase alpha 4)
- HES1 (hes family bHLH transcription factor 1)
- HOXC6 (homeobox C6)
- IGFBP4 (insulin like growth factor binding protein 4)
- JADE2 (jade family PHD finger 2)
- KIF20A (kinesin family member 20A)
- LAMB1 (laminin subunit beta 1)
- LGALS1 (galectin 1)
- MET (MET proto-oncogene, receptor tyrosine kinase)
- MGP (matrix Gla protein)
- MINDY1 (MINDY lysine 48 deubiquitinase 1)
- MYC (MYC proto-oncogene, bHLH transcription factor)
- NFIB (nuclear factor I B)
- NNMT (nicotinamide N-methyltransferase)
- PIP4K2B (phosphatidylinositol-5-phosphate 4-kinase type 2 beta)
- PLAT (plasminogen activator, tissue type)
- PLK1 (polo like kinase 1)
- POLG2 (DNA polymerase gamma 2, accessory subunit)
- POP4 (POP4 ribonuclease P/MRP subunit)
- PPM1H (protein phosphatase, Mg2+/Mn2+ dependent 1H)
- PRSS3 (serine protease 3)
- RARRES1 (retinoic acid receptor responder 1)
- RGS2 (regulator of G protein signaling 2)
- RHOBTB3 (Rho related BTB domain containing 3)
- SERPINB1 (serpin family B member 1)
- SERPINB6 (serpin family B member 6)
- SERPINB9 (serpin family B member 9)
- SERPINE2 (serpin family E member 2)
- SFRP1 (secreted frizzled related protein 1)
- STUB1 (STIP1 homology and U-box containing protein 1)
- TCN1 (transcobalamin 1)
- TFF1 (trefoil factor 1)
- TFF3 (trefoil factor 3)
- TFPI2 (tissue factor pathway inhibitor 2)
- TGFBR2 (transforming growth factor beta receptor 2)
- TNC (tenascin C)
- TPBG (trophoblast glycoprotein)
- TSPAN13 (tetraspanin 13)
- ZWILCH (zwilch kinetochore protein)
